# etiocholanolone

Organism: Homo sapiens
Source: Harmonizome dataset LINCS L1000 CMAP Chemical Perturbation Consensus Signatures
Set type: small molecule perturbation
Association: gene-small molecule associations by differential expression of gene following small molecule perturbation
Measurement: gene expression by L1000 assay

Increased expression (4):
STXBP1 DNALI1 DNAI7 TEKT2

Decreased expression (1):
EXOSC4
